# Lidocaine (hydrochloride)_HT-29

Organism: Homo sapiens
Source: Harmonizome dataset Tahoe Therapeutics Tahoe 100M Perturbation Atlas
Set type: drug perturbation
Association: gene-drug perturbation associations by differential expression of gene following drug perturbation
Measurement: gene expression by RNA-seq

Lidocaine (hydrochloride) perturbation in HT-29 cell line (Tahoe Therapeutics)

Increased expression (100):
- SMAD3 (SMAD family member 3)
- SLC12A2 (solute carrier family 12 member 2)
- TPT1 (tumor protein, translationally-controlled 1)
- AHNAK (AHNAK nucleoprotein)
- ST3GAL1 (ST3 beta-galactoside alpha-2,3-sialyltransferase 1)
- SAMD12 (sterile alpha motif domain containing 12)
- ACTN4 (actinin alpha 4)
- TRAPPC9 (trafficking protein particle complex subunit 9)
- CYP3A5 (cytochrome P450 family 3 subfamily A member 5)
- PITPNC1 (phosphatidylinositol transfer protein cytoplasmic 1)
- SEPTIN9 (septin 9)
- IMMP2L (inner mitochondrial membrane peptidase subunit 2)
- PRKN (parkin RBR E3 ubiquitin protein ligase)
- PATJ (PATJ crumbs cell polarity complex component)
- CCSER1 (coiled-coil serine rich protein 1)
- AGAP1 (ArfGAP with GTPase domain, ankyrin repeat and PH domain 1)
- STK24 (serine/threonine kinase 24)
- PTK2 (protein tyrosine kinase 2)
- MYH14 (myosin heavy chain 14)
- NECTIN2 (nectin cell adhesion molecule 2)
- SLC45A4 (solute carrier family 45 member 4)
- ARHGAP32 (Rho GTPase activating protein 32)
- TNFRSF21 (TNF receptor superfamily member 21)
- ASPH (aspartate beta-hydroxylase)
- NSMCE2 (NSE2 SUMO ligase component of SMC5/6 complex)
- PGK1 (phosphoglycerate kinase 1)
- TMC5 (transmembrane channel like 5)
- ZBTB20 (zinc finger and BTB domain containing 20)
- ZMYND8 (zinc finger MYND-type containing 8)
- LOC112694756 (uncharaterized LOC112694756)
- CTNND1 (catenin delta 1)
- LAMA4 (laminin subunit alpha 4)
- MYH9 (myosin heavy chain 9)
- ATP1B1 (ATPase Na+/K+ transporting subunit beta 1)
- LMO7 (LIM domain 7)
- LPP (LIM domain containing preferred translocation partner in lipoma)
- PARP4 (poly(ADP-ribose) polymerase family member 4)
- ATXN1 (ataxin 1)
- KRT8 (keratin 8)
- SEMA4B (semaphorin 4B)
- FLNB (filamin B)
- EXOC4 (exocyst complex component 4)
- CTBP2 (C-terminal binding protein 2)
- PLEC (plectin)
- FAT1 (FAT atypical cadherin 1)
- ETV6 (ETS variant transcription factor 6)
- CTNNA1 (catenin alpha 1)
- VCL (vinculin)
- ASAP2 (ArfGAP with SH3 domain, ankyrin repeat and PH domain 2)
- PDIA4 (protein disulfide isomerase family A member 4)
- NAALADL2 (N-acetylated alpha-linked acidic dipeptidase like 2)
- PICALM (phosphatidylinositol binding clathrin assembly protein)
- FRY (FRY microtubule binding protein)
- AGO2 (argonaute RISC catalytic component 2)
- ASAP1 (ArfGAP with SH3 domain, ankyrin repeat and PH domain 1)
- ABCC3 (ATP binding cassette subfamily C member 3)
- SERINC5 (serine incorporator 5)
- ITGB1 (integrin subunit beta 1)
- KIAA0232 (KIAA0232)
- UTRN (utrophin)
- DST (dystonin)
- RAD21 (RAD21 cohesin complex component)
- BCL2L1 (BCL2 like 1)
- SPRED2 (sprouty related EVH1 domain containing 2)
- RNF213 (ring finger protein 213)
- HSPA5 (heat shock protein family A (Hsp70) member 5)
- H1-4 (H1.4 linker histone, cluster member)
- MACF1 (microtubule actin crosslinking factor 1)
- TCF12 (transcription factor 12)
- MAML3 (mastermind like transcriptional coactivator 3)
- WWC1 (WW and C2 domain containing 1)
- CD2AP (CD2 associated protein)
- YWHAZ (tyrosine 3-monooxygenase/tryptophan 5-monooxygenase activation protein zeta)
- KRT18 (keratin 18)
- ARHGAP23 (Rho GTPase activating protein 23)
- ITPR2 (inositol 1,4,5-trisphosphate receptor type 2)
- PPL (periplakin)
- ACTR2 (actin related protein 2)
- CYRIB (CYFIP related Rac1 interactor B)
- GCNT3 (glucosaminyl (N-acetyl) transferase 3, mucin type)
- ATAD2 (ATPase family AAA domain containing 2)
- HDLBP (high density lipoprotein binding protein)
- CUX1 (cut like homeobox 1)
- PRELID2 (PRELI domain containing 2)
- RAD51B (RAD51 paralog B)
- GMDS (GDP-mannose 4,6-dehydratase)
- NIBAN2 (niban apoptosis regulator 2)
- IGF2BP3 (insulin like growth factor 2 mRNA binding protein 3)
- LRBA (LPS responsive beige-like anchor protein)
- PLOD2 (procollagen-lysine,2-oxoglutarate 5-dioxygenase 2)
- B4GALT5 (beta-1,4-galactosyltransferase 5)
- PTPRK (protein tyrosine phosphatase receptor type K)
- RHPN2 (rhophilin Rho GTPase binding protein 2)
- KLF3 (KLF transcription factor 3)
- ARHGEF28 (Rho guanine nucleotide exchange factor 28)
- AKAP13 (A-kinase anchoring protein 13)
- MYO1E (myosin IE)
- FARP1 (FERM, ARH/RhoGEF and pleckstrin domain protein 1)
- ROCK2 (Rho associated coiled-coil containing protein kinase 2)
- NUP98 (nucleoporin 98 and 96 precursor)

Decreased expression (100):
- FTL (ferritin light chain)
- FTH1 (ferritin heavy chain 1)
- GAPDH (glyceraldehyde-3-phosphate dehydrogenase)
- NDRG1 (N-myc downstream regulated 1)
- RPS19 (ribosomal protein S19)
- TMSB10 (thymosin beta 10)
- POTEF (POTE ankyrin domain family member F)
- RPL23 (ribosomal protein L23)
- FOSB (FosB proto-oncogene, AP-1 transcription factor subunit)
- RPLP1 (ribosomal protein lateral stalk subunit P1)
- RPS6 (ribosomal protein S6)
- RPL21 (ribosomal protein L21)
- RPL35A (ribosomal protein L35a)
- RPLP2 (ribosomal protein lateral stalk subunit P2)
- PCBP2 (poly(rC) binding protein 2)
- PABPC1 (poly(A) binding protein cytoplasmic 1)
- PPDPF (pancreatic progenitor cell differentiation and proliferation factor)
- HMGA1 (high mobility group AT-hook 1)
- TSC22D2 (TSC22 domain family member 2)
- GOLGA4 (golgin A4)
- P4HB (prolyl 4-hydroxylase subunit beta)
- RPS5 (ribosomal protein S5)
- RPS8 (ribosomal protein S8)
- RPS11 (ribosomal protein S11)
- RPS21 (ribosomal protein S21)
- MORF4L2 (mortality factor 4 like 2)
- RPL28 (ribosomal protein L28)
- LYZ (lysozyme)
- FBXO32 (F-box protein 32)
- RPS23 (ribosomal protein S23)
- RPS16 (ribosomal protein S16)
- KMT2C (lysine methyltransferase 2C)
- HSP90B1 (heat shock protein 90 beta family member 1)
- BRD2 (bromodomain containing 2)
- RPL12 (ribosomal protein L12)
- YBX1 (Y-box binding protein 1)
- ASNS (asparagine synthetase (glutamine-hydrolyzing))
- VEGFA (vascular endothelial growth factor A)
- RPS13 (ribosomal protein S13)
- RPL37A (ribosomal protein L37a)
- TAF1D (TATA-box binding protein associated factor, RNA polymerase I subunit D)
- EGR1 (early growth response 1)
- SCD (stearoyl-CoA desaturase)
- RNF145 (ring finger protein 145)
- CDK2AP2 (cyclin dependent kinase 2 associated protein 2)
- PDIA3 (protein disulfide isomerase family A member 3)
- AREG (amphiregulin)
- RPL32 (ribosomal protein L32)
- RPS12 (ribosomal protein S12)
- RPS25 (ribosomal protein S25)
- ARF4 (ARF GTPase 4)
- RPL18 (ribosomal protein L18)
- RPS2 (ribosomal protein S2)
- PFN1 (profilin 1)
- RPS14 (ribosomal protein S14)
- ASTN2 (astrotactin 2)
- HMGCS1 (3-hydroxy-3-methylglutaryl-CoA synthase 1)
- RPL5 (ribosomal protein L5)
- LDHA (lactate dehydrogenase A)
- RPS27 (ribosomal protein S27)
- RPL9 (ribosomal protein L9)
- RPS17 (ribosomal protein S17)
- HNRNPDL (heterogeneous nuclear ribonucleoprotein D like)
- HSPA9 (heat shock protein family A (Hsp70) member 9)
- RPL31 (ribosomal protein L31)
- ATF4 (activating transcription factor 4)
- CEMIP2 (cell migration inducing hyaluronidase 2)
- HBP1 (HMG-box transcription factor 1)
- RPL19 (ribosomal protein L19)
- RPL11 (ribosomal protein L11)
- RPL34 (ribosomal protein L34)
- CLDN4 (claudin 4)
- CNRIP1 (cannabinoid receptor interacting protein 1)
- PNPLA8 (patatin like domain 8, phospholipase A2)
- ARIH1 (ariadne RBR E3 ubiquitin protein ligase 1)
- S100A9 (S100 calcium binding protein A9)
- RPL8 (ribosomal protein L8)
- PELI1 (pellino E3 ubiquitin protein ligase 1)
- MUC5AC (mucin 5AC, oligomeric mucus/gel-forming)
- NUP58 (nucleoporin 58)
- NHERF1 (NHERF family PDZ scaffold protein 1)
- DNAJC3 (DnaJ heat shock protein family (Hsp40) member C3)
- HLA-A (major histocompatibility complex, class I, A)
- S100A6 (S100 calcium binding protein A6)
- NDUFB9 (NADH:ubiquinone oxidoreductase subunit B9)
- GARS1 (glycyl-tRNA synthetase 1)
- TRAM1 (translocation associated membrane protein 1)
- TJP1 (tight junction protein 1)
- RPS10 (ribosomal protein S10)
- EIF1 (eukaryotic translation initiation factor 1)
- ADM (adrenomedullin)
- RPL36 (ribosomal protein L36)
- TNFRSF10B (TNF receptor superfamily member 10b)
- ZFP36 (ZFP36 zinc finger CCCH-type)
- MTHFD2 (methylenetetrahydrofolate dehydrogenase (NADP+ dependent) 2, methenyltetrahydrofolate cyclohydrolase)
- SPAG9 (sperm associated antigen 9)
- HNRNPC (heterogeneous nuclear ribonucleoprotein C)
- PAWR (pro-apoptotic WT1 regulator)
- RBM25 (RNA binding motif protein 25)
- S100P (S100 calcium binding protein P)
